Silenced gene: GPRASP3
Species: Homo sapiens
Database: CM4AI KOLF21J CRISPRi Gene Perturbation Atlas, Harmonizome

Up-regulated genes (310):
ACP4, ACP7, ACTL10, ACTR1B, ADAM21, ADGRA1, AGBL4, AKT1S1, ALG8, ALOX12, ALOX15B, ANKUB1, APBB1IP, APBB3, APOC2, ARHGDIG, ARHGEF39, ARIH2, ARR3, ASGR2, ASPNAT, ATOH1, ATP1A4, ATP4B, BDNF,
BIRC3, BIRC7, BMP2, BRMS1, BSND, BTBD19, BTNL3, C11orf86, C17orf107, C6orf163, CACNG1, CALM1, CAPN8, CCDC154, CCDC178, CCDC86, CCND1, CCR4, CCR8, CD68, CDH15, CDHR4, CERKL, CFAP107, CFAP221,
CHIT1, CHRFAM7A, CHRND, CIITA, CLEC4G, CLNK, CMC4, CNDP2, CNTF, CORIN, COX10, CPHXL, CPLX4, CYP4A22, CYP4F12, CYS1, CYTH3, DCN, DDX4, DHH, DIO1, DISP2, DMRT2, DPRX, DRICH1,
DUSP10, DUSP13B, DUSP29, DUXB, DXO, DYDC1, EBF3, ECM1, EGFL6, EGR2, ELF4, EMID1, EXOC6B, EXOSC5, FAM184B, FAM209B, FAM20A, FAM221B, FBXO39, FGF10, FGF9, FGL2, FSTL3, FZD1, GDF9,
GFPT1, GJA3, GLB1L2, GLUD2, GNA15, GNB2, GPR149, GPR151, GPR26, GPR35, GSTT2, HES7, HNF1B, HPGDS, HSD3B7, IDI2, IER5L, IFIT1B, IGIP, IHO1, IL22RA1, INTS2, ISM2, ITGAM, IZUMO4,
JAG1, KASH5, KCNE1, KCNJ15, KCNJ9, KCNN4, KLHL34, KLK4, KLK5, KLK6, KLRF1, KYNU, LATS2, LBHD1, LCP1, LEF1, LHX1, LHX2, LIN7B, LIPH, LOC102724877, LRP12, LRRC10B, LRRC38, LRRC73,
LRRN4, LRRN4CL, LST1, LY6L, LYZL6, MAG, MAGEA9B, MAN1A2, MATCAP2, MISP, MMP3, MNT, MORN5, MPZL2, MUC6, MUCL3, NBPF8, NFE2, NHSL3, NLRP3, NPAP1, NPFF, NPFFR1, NPIPA7, NPIPB8,
NTN5, OASL, OC90, OR1I1, OR2A1, OR2A5, OR2AT4, ORM2, PAPOLG, PAX8, PCDHA3, PCDHGA12, PCDHGA2, PCDHGB1, PDZRN4, PEAK3, PENK, PFKFB1, PGLYRP1, PGM5, PHF20, PIGU, PITX2, PLIN1, PLXNB2,
PODNL1, PPDPFL, PPIL4, PPM1K, PPP2R5A, PRDM16, PRIM2, PRORP, PRR18, PTGER3, PTPN9, PTPRU, PWP2, RAI2, RAMP1, RASGRF1, RBBP8NL, RCC2, RDH8, RELN, RHOJ, RIBC1, RNF112, ROBO4, ROPN1B,
RORC, RPS21, RTL5, S100G, SAMD11, SCART1, SCGB2B2, SERPINC1, SFXN3, SHLD3, SIGLEC1, SIX1, SLC22A13, SLC23A3, SLC2A2, SLC35D2, SLC35D3, SLC46A3, SLC6A1, SLC6A3, SLC7A4, SLC8A3, SLFN12L, SNRNP35, SORBS1,
SPAAR, SPAG6, SPATA25, SPATA46, SPDYC, SPDYE6, SPI1, SPINK14, STK25, STMND1, STX18, SULT1C4, SYTL4, TACSTD2, TAF1D, TAFA3, TAOK1, TAS2R46, TBC1D3I, TDRD6, TECRL, TEX13B, THEM6, THPO, TMED6,
TMEM128, TMEM134, TMEM196, TMIGD2, TMPRSS11F, TNFRSF8, TNFSF13, TOP2B, TPPP2, TRIM50, TRIM73, TRPC7, TRPT1, TSPAN8, TSR3, TSSK6, TXLNG, UBE2E1, UBE2U, UGT2A1, UNC5CL, UPK3BL2, USP15, WDR36, WFDC13,
WNT16, XAB2, XKR3, ZBTB3, ZFYVE27, ZMYND12, ZNF22, ZNF257, ZNF324B, ZNF471
